# CRCGN008_HEPG2_24H:J05

Organism: Homo sapiens
Source: Harmonizome dataset Carcinogenome Chemical Perturbation Carcinogenicity Signatures
Set type: small molecule perturbation
Association: gene-small molecule perturbation associations by differential expression of gene following small molecule perturbation
Measurement: gene expression by L1000 assay

4'-amino[1,1'-biphenyl]-4-ylamine 1.22 um perturbation at 24 h in HEPG2 (Carcinogenome)

Increased expression (24):
- JADE2 (jade family PHD finger 2)
- INPP4B (inositol polyphosphate-4-phosphatase type II B)
- STIMATE (STIM activating enhancer)
- SNAP25 (synaptosome associated protein 25)
- STK10 (serine/threonine kinase 10)
- SSBP2 (single stranded DNA binding protein 2)
- SLC27A3 (solute carrier family 27 member 3)
- EGF (epidermal growth factor)
- PPP2R5E (protein phosphatase 2 regulatory subunit B'epsilon)
- RRS1 (regulator of ribosome synthesis 1)
- CHN1 (chimerin 1)
- MAPKAPK5 (MAPK activated protein kinase 5)
- EZH2 (enhancer of zeste 2 polycomb repressive complex 2 subunit)
- ADAT1 (adenosine deaminase tRNA specific 1)
- PAF1 (PAF1 component of Paf1/RNA polymerase II complex)
- TIAM1 (TIAM Rac1 associated GEF 1)
- ZNF589 (zinc finger protein 589)
- UXS1 (UDP-glucuronate decarboxylase 1)
- STXBP2 (syntaxin binding protein 2)
- ADH5 (alcohol dehydrogenase 5 (class III), chi polypeptide)
- NFIL3 (nuclear factor, interleukin 3 regulated)
- CEP57 (centrosomal protein 57)
- VANGL1 (VANGL planar cell polarity protein 1)
- RBMS1 (RNA binding motif single stranded interacting protein 1)

Decreased expression (29):
- LDHD (lactate dehydrogenase D)
- CCDC86 (coiled-coil domain containing 86)
- ZNF586 (zinc finger protein 586)
- CHMP4B (charged multivesicular body protein 4B)
- DHRS7 (dehydrogenase/reductase 7)
- RFC2 (replication factor C subunit 2)
- FIS1 (fission, mitochondrial 1)
- OXA1L (OXA1L mitochondrial inner membrane insertase)
- MAPK13 (mitogen-activated protein kinase 13)
- CASP7 (caspase 7)
- MAGEL2 (MAGE family member L2)
- RBM34 (RNA binding motif protein 34)
- ZNF215 (zinc finger protein 215)
- DAPK2 (death associated protein kinase 2)
- NRIP1 (nuclear receptor interacting protein 1)
- CDC25B (cell division cycle 25B)
- CCKAR (cholecystokinin A receptor)
- RRP8 (ribosomal RNA processing 8)
- HROB (homologous recombination factor with OB-fold)
- ZNF528 (zinc finger protein 528)
- RBMS3 (RNA binding motif single stranded interacting protein 3)
- NME3 (NME/NM23 nucleoside diphosphate kinase 3)
- TMEM143 (transmembrane protein 143)
- TEX13B (testis expressed 13B)
- PFKM (phosphofructokinase, muscle)
- CACNG1 (calcium voltage-gated channel auxiliary subunit gamma 1)
- CD300C (CD300c molecule)
- IL18R1 (interleukin 18 receptor 1)
- HCCS (holocytochrome c synthase)
